Organism: Homo sapiens
Source: Harmonizome dataset LINCS L1000 CMAP Signatures of Differentially Expressed Genes for Small Molecules
Set type: small molecule perturbation
Association: gene-small molecule associations by differential expression of gene following small molecule perturbation
Measurement: gene expression by L1000 assay

Increased expression (36):
1060P11.3, ADAMTS1, ADRB2, APOD, ATF3, C2CD2, CSGALNACT1, CXADR, CXCL14, CYTIP, DUSP22, E2F2, GAD1, GAGE3, KIF3B, KRT5, MAFF, NCALD, NEFL, NTRK2, PDLIM5, PNMA8A, PRAME, RCAN2, RGS4,
SATB1, SERPINI1, SLC39A8, SPP1, SRGN, STXBP1, TGFBR3, TNFSF10, TP53, VIM, VSNL1

Decreased expression (23):
ABCC3, ANPEP, C1R, CADM1, CEBPA, CFB, CRELD2, EFEMP1, FADS1, GALNT6, H1-0, HSPA1A, HSPA8, INPP4B, KDELR3, KLK11, KLK12, LAMA3, MB, NEB, PPP1R3C, SCD, TSPAN8

Gene set: BRD-K13390322_AT-7519_HEPG2_24_h_0.04_um
